CPC015 HT29 6H-paroxetine hydrochloride-10.0
Homo sapiens, Enrichr library LINCS L1000 Chem Pert

Set type: genes differentially expressed after treatment with a drug or compound
Resource: https://clue.io/

Up-regulated or higher (72):
- A2M (alpha-2-macroglobulin)
- ABCA2 (ATP binding cassette subfamily A member 2)
- ABL1 (ABL proto-oncogene 1, non-receptor tyrosine kinase)
- ADCY9 (adenylate cyclase 9)
- ADH5 (alcohol dehydrogenase 5 (class III), chi polypeptide)
- AK2 (adenylate kinase 2)
- AKR1C2 (aldo-keto reductase family 1 member C2)
- AKR1C3 (aldo-keto reductase family 1 member C3)
- ALDH9A1 (aldehyde dehydrogenase 9 family member A1)
- AMZ2 (archaelysin family metallopeptidase 2)
- APOE (apolipoprotein E)
- ARHGAP11A (Rho GTPase activating protein 11A)
- ARHGAP28 (Rho GTPase activating protein 28)
- ASRGL1 (asparaginase and isoaspartyl peptidase 1)
- ATP6V0C (ATPase H+ transporting V0 subunit c)
- BATF (basic leucine zipper ATF-like transcription factor)
- BIRC2 (baculoviral IAP repeat containing 2)
- C5 (complement C5)
- CA12 (carbonic anhydrase 12)
- CACNA1D (calcium voltage-gated channel subunit alpha1 D)
- CACNB1 (calcium voltage-gated channel auxiliary subunit beta 1)
- CACYBP (calcyclin binding protein)
- CAPN10 (calpain 10)
- CBFA2T2 (CBFA2/RUNX1 partner transcriptional co-repressor 2)
- CCL18 (C-C motif chemokine ligand 18)
- CCL5 (C-C motif chemokine ligand 5)
- CDK2 (cyclin dependent kinase 2)
- CEACAM5 (CEA cell adhesion molecule 5)
- CFAP45 (cilia and flagella associated protein 45)
- CHRDL1 (chordin like 1)
- CLCN7 (Cl-/H+ antiporter 7)
- CLEC4A (C-type lectin domain family 4 member A)
- CLN5 (CLN5 lysosomal BMP synthase)
- CLPX (caseinolytic mitochondrial matrix peptidase chaperone subunit X)
- COL1A1 (collagen type I alpha 1 chain)
- COPS8 (COP9 signalosome subunit 8)
- COQ8A (coenzyme Q8A)
- CRISP1 (cysteine rich secretory protein 1)
- CRYZ (crystallin zeta)
- CYP2R1 (cytochrome P450 family 2 subfamily R member 1)
- DICER1 (dicer 1, ribonuclease III)
- DLGAP1 (DLG associated protein 1)
- DLGAP4 (DLG associated protein 4)
- DNAJC9 (DnaJ heat shock protein family (Hsp40) member C9)
- DNMT3L (DNA methyltransferase 3 like)
- DSG2 (desmoglein 2)
- DYNC2LI1 (dynein cytoplasmic 2 light intermediate chain 1)
- EBP (EBP cholestenol delta-isomerase)
- EDA (ectodysplasin A)
- EHMT1 (euchromatic histone lysine methyltransferase 1)
- EP400 (E1A binding protein p400)
- GNB5 (G protein subunit beta 5)
- GYG2 (glycogenin 2)
- HSPH1 (heat shock protein family H (Hsp110) member 1)
- IDUA (alpha-L-iduronidase)
- IL6ST (interleukin 6 cytokine family signal transducer)
- ITPR1 (inositol 1,4,5-trisphosphate receptor type 1)
- JPT2 (Jupiter microtubule associated homolog 2)
- JUN (Jun proto-oncogene, AP-1 transcription factor subunit)
- MELK (maternal embryonic leucine zipper kinase)
- MNAT1 (MNAT1 component of CDK activating kinase)
- NAXD (NAD(P)HX dehydratase)
- NOC2L (NOC2 like nucleolar associated transcriptional repressor)
- NOTCH1 (notch receptor 1)
- PROM1 (prominin 1)
- RBM15B (RNA binding motif protein 15B)
- SMC1A (structural maintenance of chromosomes 1A)
- SNCA (synuclein alpha)
- SPAG7 (sperm associated antigen 7)
- TRIM13 (tripartite motif containing 13)
- VAV3 (vav guanine nucleotide exchange factor 3)
- XK (X-linked Kx blood group antigen, Kell and VPS13A binding protein)

Down-regulated or lower (25):
ADCK2, APOF, ATP8B2, AURKA, BRD4, CTRL, DDX47, EED, EID1, FKBP4, HUNK, HUS1, IFT74, KIF18B, LPGAT1, NOS3, NPR2, NRP1, PAGR1, PCBD1, PLCB3, PRR5, SNHG20, TRIB1, WASHC3
